atovaquone
Homo sapiens, DSigDB

Evidence: expression signature from Connectivity Map microarrays

Down in HL60 cells (55):
TNF, TSC22D3, NCF1, CD69, CD300A, RGS13, SPP1, PLGLB1, RGS2, SLC2A5, CCL3L1, BNIP3L, ADM, SLC2A14, DDIT4, RGS1, BNIP3, KDM3A, NCF1B, ATF3, CCL3L3, TMEM45A, TNS1, HCAR3, FBXO16,
NDRG1, FAM13A, VLDLR, CCNE2, STC2, TBC1D30, SLC6A8, HILPDA, SLC2A3, NEDD9, CCL3, NCF1C, BHLHE40, HMGCS1, PLIN2, EGLN1, PLGLA, GPRC5C, PLGLB2, CHAC1, ZNF292, ZNF395, PPFIA4, VGLL4, TXNIP,
FCGR2B, PSPH, RGS16, ARG1, PLOD2

Up in HL60 cells (11):
- NACA (nascent polypeptide associated complex subunit alpha)
- HSPA1A (heat shock protein family A (Hsp70) member 1A)
- P2RY2 (purinergic receptor P2Y2)
- PDE4B (phosphodiesterase 4B)
- FRY (FRY microtubule binding protein)
- TAF1D (TATA-box binding protein associated factor, RNA polymerase I subunit D)
- IL24 (interleukin 24)
- ARL4C (ARF like GTPase 4C)
- HSPA1B (heat shock protein family A (Hsp70) member 1B)
- SERPINB2 (serpin family B member 2)
- DNAJB1 (DnaJ heat shock protein family (Hsp40) member B1)

Down in MCF7 cells (354):
AASDHPPT, ABI1, ACAP2, ACSL1, ADD3, ADH5, ADSS2, AGL, AIMP1, AMIGO2, ANKRA2, AP5M1, APC, APPL1, ARFGAP3, ARHGAP12, ARHGAP29, ARL5A, ARPP19, ASF1A, ASPM, ATF1, ATG5, ATP5F1C, ATP6AP2,
B3GALNT1, BAG2, BCL2L13, BNIP3L, BRIP1, BTG1, C11orf71, C1D, C6orf120, CA2, CALM1, CALM2, CALM3, CALU, CAMSAP2, CASP8AP2, CAV2, CCNG2, CCZ1, CCZ1B, CD46, CD55, CDC50B, CDK1, CDK7,
CDK8, CDYL, CEP57, CEP76, CETN3, CHMP5, CLIC4, CNIH1, CNOT6, CNOT8, COMMD10, COPS8, CPD, CREBZF, CRLF3, CRYZ, CYB5B, CYB5R4, DCUN1D4, DDX3X, DENND1B, DHX15, DIPK1A, DLEU2, DLEU2L,
DNAAF2, DNAJB14, DNAJB6, DNAJC9, DPY19L4, DR1, DSG2, E2F8, EDRF1, EID1, EIF1AX, ELF1, ELK3, EPS15, EPS8, ERBIN, ETAA1, ETNK1, FAIM, FAM13B, FAM3C, FAM8A1, FBXL5, FBXO28, FBXO3,
FBXO38, FBXW2, FGFR2, FMR1, FZD3, FZD5, FZD6, GCC2, GCFC2, GDE1, GDI2, GET1, GFPT1, GIN1, GLRX3, GPR137B, HDGFL3, HIGD1A, HIKESHI, HMGCR, HMGCS1, HMGN4, HNRNPA3, HNRNPH3, HS2ST1,
HSPA13, HSPE1-MOB4, IFRD1, IL13RA1, IPO5, IPO7, ISOC1, ITFG1, ITGAV, ITSN2, KIDINS220, KIF11, KLHL20, KPNA1, LACTB2, LAMTOR3, LANCL1, LARP4, LGR4, LIN7C, LMBRD1, LOC100505991, LOC101060321, LOC101060389, LOC440434,
LRRC40, LYPLA1, MAD2L1, MANEA, MAP3K7, MAP4K3, MAP4K5, MAPRE1, MARCHF5, MARCHF6, MARCKS, MAT2B, MBD5, MCUB, ME2, MED21, MED4, MED6, MEX3C, MEX3D, MFAP3, MGAT2, MICU2, MINPP1, MIR1257,
MOB4, MOCS2, MORC3, MRPL19, MRS2, NAE1, NAMPT, NAT1, NBEA, NCAPG2, NECAP1, NEK4, NEK7, NET1, NF1, NFE2L2, NFYB, NPEPPS, NPTN, NRP1, NUP160, NXT2, OAT, OIP5, OXR1,
PANK3, PBK, PCMTD2, PCNX4, PDE8A, PDHX, PDS5A, PEX2, PICALM, PIGB, PIGC, PIGF, PIGK, PLCB1, PLS1, POLR2K, PPAT, PPIP5K2, PPP1CB, PPP1R2, PRKAR1A, PRKAR2B, PRKCH, PRKRA, PRMT2,
PRMT3, PSMA2, PSMD10, PTBP2, PTER, PTPN12, PUM1, PURA, QKI, RAB11A, RAB1A, RAB22A, RAB4A, RAB9A, RABGGTB, RAD51AP1, RAP1GDS1, RAP2C, RBBP4, RCHY1, RCN2, RCOR1, RET, RFC3, RHOBTB3,
RNF11, RNF111, RNF13, RNF38, RNF6, RNFT1, RPL37A, RRM1, RXYLT1, SACS, SCML1, SDHC, SDHD, SEC23A, SEC24D, SEL1L, SELENOF, SELENOT, SERINC1, SETX, SGMS1, SH3BGRL, SH3YL1, SIRT1, SKIC3,
SLBP, SLC25A16, SLC27A6, SLC30A1, SLC33A1, SLC39A8, SLC6A14, SLC7A11, SMPDL3A, SNAP23, SNX16, SNX2, SNX24, SNX7, SOAT1, SPAG9, SPHAR, SPTSSA, SQLE, SRP72, SRP9, SRSF1, ST13, STAU2, STK38L,
STRN3, STX7, STXBP3, SUCLA2, SYNE2, TAF4, TANK, TBC1D3, TBC1D3F, TBC1D3P1-DHX40P1, TBC1D9, TCEAL1, THAP10, TIA1, TIGAR, TMED5, TMEM123, TMEM135, TMEM230, TMEM41B, TMT1A, TMX4, TOGARAM1, TOR1AIP1, TPD52,
TPM1, TRMT11, TRMT1L, TVP23B, TWF1, UBA2, UBE2B, UBE2I, UBE2J1, UFL1, USO1, USP33, USP9X, VAMP4, VEZF1, VWA8, WDR44, WDR5B, WSB1, WWP1, YAF2, YES1, YTHDC2, YWHAZ, ZDHHC17,
ZFYVE21, ZNF184, ZNF273, ZNF652

Up in MCF7 cells (30):
ATP6V0E1, CAVIN3, CYP1A1, CYP1B1, EEF1D, KRI1, LPP, MT1F, MT1HL1, MT1X, OSGIN1, PBRM1, PDGFA, PDLIM7, PDX1, PRB1, RGS14, RRP12, SAMD9, SF3A2, SLC11A1, SMARCC1, SPANXB1, TBL3, TCF7L2,
UBTF, USP36, WDR46, WRAP53, ZYX

Down in PC3 cells (3):
YWHAE, AFDN, KLF13

Up in PC3 cells (7):
ANOS1, CYP1B1, EEF1D, ENO1, RHEB, TWF1, UTP18
